Organism: Homo sapiens
Source: Enrichr library HDSigDB Human 2021
Set type: gene signatures collected for Huntington's disease research
Resource: https://www.hdinhd.org/

Genes (251):
ABAT AEN AGT ALCAM ALDH5A1 ALG10 ALG10B ALPK2 ALYREF AMIGO2 ARHGAP24 ARHGAP42 ATF5 ATP8B1 BRS3 BTG2 C1QL4 CACNB4 CALHM5 CAV1 CAV2 CBLN2 CCDC163 CCDC169-SOHLH2 CDH10
CDH8 CDKN1A CFC1 CFC1B CHN2 CLEC18A CLEC18B CLEC18C CMTM8 CNTNAP4 COL14A1 COL22A1 COL23A1 COL25A1 COL8A1 CORIN CYP26A1 DCHS2 DDC DDX39A DGKI DRAM1 DUSP5 EDA2R EEF2KMT
EMB ENPP2 ENTPD3 ETS1 FAM135B FAM86B1 FAM86B2 FAS FEN1 FGF14 FREM2 FRZB FSIP2 FST GAD1 GADD45B GBX2 GFRA1 GIPC3 GLRX5 GPR137C GRIA4 GSTM1 GSTM5 GUCA1A
GUCA1ANB-GUCA1A H1-0 H1-2 H2AC18 H2AC19 H2AC4 H2AC8 H2AJ H2BC11 H2BC18 H2BC5 H3C13 H3C14 H3C15 H3C2 H4C1 H4C11 H4C12 H4C13 H4C14 H4C15 H4C16 H4C2 H4C3 H4C4
H4C5 H4C6 H4C8 H4C9 HHIP HLA-DMA HMX1 HOTAIRM1 HOXB3 HS6ST3 HTR7 IAPP IBSP ILDR2 INKA2 INPP5D INSRR INSYN2A IRAK1 IRX5 ITM2A KCNC2 KCNH5 KCNMA1 KDR
KHDC1 KHDC1L KHDRBS3 KITLG KLF2 KRT75 LGI3 LHX6 LHX8 LIF LRP2 LRRK2 LSAMP MDM2 MGLL MPZ MT1X MT2A NEFL NEGR1 NEUROD4 NKX2-1 NKX2-8 NKX6-1 NKX6-2
NPTX1 NPY2R NRP1 NTN1 NTNG1 NTRK1 NXPH1 NXPH2 OR2L13 ORC6 OSBPL3 P2RX3 PAPPA PARP14 PARP8 PCDH15 PCDHA10 PCDHA2 PCDHA3 PCDHA6 PCDHA8 PCDHA9 PCDHB13 PCDHB5 PCDHB8
PDE8B PEG10 PHLDA3 PKIB PLAUR PLXNC1 POSTN PSCA PTCHD4 PTGER3 RAB27B RAPGEF4 RASGRF2 RETREG1 ROBO1 RRM2B RUBCNL SCN1A SCN2A SCN3A SCN7A SEMA3C SESN1 SGK1 SHH
SLC17A7 SLC22A15 SLC2A14 SLC2A3 SLC30A3 SLC7A11 SLC7A2 SMIM10 SMIM10L2A SMIM10L2B SNAI1 SNHG3 SNX19 SOHLH2 SP5 SPON1 SPTSSB STEAP3 STK17B TACR1 TAPT1 TFAP2B TIGAR TMC5 TMPRSS13
TP53 TP53INP1 TRH TRIM43 TRIM43B TRIM49 TRIM49B TRIM49C TRIM49D1 TRIM49D2 TRIM51 TRIM51G TRIM64 TRIM64B TRIM64C TRIM77 TRIM9 TSTD1 VGLL3 WFDC1 XKR4 ZIC3 ZMAT3 ZNF121 ZNF557
ZNF558

Gene list: Genes Changed In HD Vs Control iPSCs After 80 D Of Differentiation GSE109534
Study: GSE109534
